Perindopril (erbumine)_LOX-IMVI
Homo sapiens, Harmonizome dataset Tahoe Therapeutics Tahoe 100M Perturbation Atlas

Perindopril (erbumine) perturbation in LOX-IMVI cell line (Tahoe Therapeutics)

Set type: drug perturbation
Association: gene-drug perturbation associations by differential expression of gene following drug perturbation
Measurement: gene expression by RNA-seq

Increased expression (100):
NAMPT, TXNRD1, HDAC9, DST, TEAD1, USP34, HIVEP2, P4HA1, RND3, SERPINE1, ERBIN, SMAD3, ANKRD28, RUNX1, CD109, EMP1, MBD5, ERRFI1, CD44, JMJD1C, ASAP1, FRMD6, STC1, MCTP1, GLS2,
NIPBL, YBX3, FER, GIGYF2, EXOC6B, ATP13A3, DYNC1H1, ETS1, PBX3, BPTF, TOP2A, TXNIP, ARB2A, NF1, SLC2A3, ADAMTS1, FAF1, FLRT2, ABL2, CXCL8, DYRK1A, MARCHF6, CENPF, ZBTB20, VPS13B,
KLF12, MAML2, PAPOLA, ZNF638, RASAL2, GPHN, FNIP1, SBNO1, ATM, KPNA4, NRP2, MCL1, BRD2, ANXA1, JUN, NCKAP1, ECT2, ARL6IP1, ANO6, FUBP1, NUP58, ARHGAP32, OSBPL8, UAP1, DTNA,
PDE4D, NFATC2, NBEA, ITGB1, PEG10, APLP2, PICALM, TMF1, GMDS, MIS18BP1, EPB41L2, ADAM10, TNPO1, NAV3, PALM2AKAP2, ARRDC3, PAX3, PSME4, CDK19, QSER1, ZFAND3, SPAG9, MBNL1, WDFY1, SMYD3

Decreased expression (100):
- VIM (vimentin)
- AKAP12 (A-kinase anchoring protein 12)
- GAPDH (glyceraldehyde-3-phosphate dehydrogenase)
- RPS6 (ribosomal protein S6)
- HSP90B1 (heat shock protein 90 beta family member 1)
- TMSB10 (thymosin beta 10)
- RPL23 (ribosomal protein L23)
- SLC8A1 (solute carrier family 8 member A1)
- PTMA (prothymosin alpha)
- ACTG1 (actin gamma 1)
- RPLP1 (ribosomal protein lateral stalk subunit P1)
- TPT1 (tumor protein, translationally-controlled 1)
- RPS8 (ribosomal protein S8)
- ADAMTS6 (ADAM metallopeptidase with thrombospondin type 1 motif 6)
- CDH13 (cadherin 13)
- PHACTR1 (phosphatase and actin regulator 1)
- RPS12 (ribosomal protein S12)
- RPL12 (ribosomal protein L12)
- LSAMP (limbic system associated membrane protein)
- NAV1 (neuron navigator 1)
- RPL37A (ribosomal protein L37a)
- EFNA5 (ephrin A5)
- RPL35A (ribosomal protein L35a)
- RPS19 (ribosomal protein S19)
- FTL (ferritin light chain)
- SAMD3 (sterile alpha motif domain containing 3)
- KIAA1549L (KIAA1549 like)
- TPM4 (tropomyosin 4)
- RPS3 (ribosomal protein S3)
- KCNMA1 (potassium calcium-activated channel subfamily M alpha 1)
- SIPA1L3 (signal induced proliferation associated 1 like 3)
- GBE1 (1,4-alpha-glucan branching enzyme 1)
- NAP1L1 (nucleosome assembly protein 1 like 1)
- TRIO (trio Rho guanine nucleotide exchange factor)
- RPS2 (ribosomal protein S2)
- RPLP2 (ribosomal protein lateral stalk subunit P2)
- RPS20 (ribosomal protein S20)
- AHNAK (AHNAK nucleoprotein)
- RPL26 (ribosomal protein L26)
- RPL34 (ribosomal protein L34)
- TANC2 (tetratricopeptide repeat, ankyrin repeat and coiled-coil containing 2)
- RPLP0 (ribosomal protein lateral stalk subunit P0)
- RPL8 (ribosomal protein L8)
- RPL13A (ribosomal protein L13a)
- RPL19 (ribosomal protein L19)
- RPS25 (ribosomal protein S25)
- EXT1 (exostosin glycosyltransferase 1)
- PTPRD (protein tyrosine phosphatase receptor type D)
- SDCCAG8 (SHH signaling and ciliogenesis regulator SDCCAG8)
- KIAA1217 (KIAA1217)
- GPC6 (glypican 6)
- RPS24 (ribosomal protein S24)
- HSPA5 (heat shock protein family A (Hsp70) member 5)
- LOC112694756 (uncharaterized LOC112694756)
- C2CD2 (C2 calcium dependent domain containing 2)
- ZNF804A (zinc finger protein 804A)
- RPL30 (ribosomal protein L30)
- RBMS1 (RNA binding motif single stranded interacting protein 1)
- SRGAP1 (SLIT-ROBO Rho GTPase activating protein 1)
- RPS23 (ribosomal protein S23)
- RPL11 (ribosomal protein L11)
- RPS17 (ribosomal protein S17)
- RPL5 (ribosomal protein L5)
- RPS27A (ribosomal protein S27a)
- RPS29 (ribosomal protein S29)
- RPS21 (ribosomal protein S21)
- RPL27 (ribosomal protein L27)
- PTK2 (protein tyrosine kinase 2)
- TPI1 (triosephosphate isomerase 1)
- RPS14 (ribosomal protein S14)
- APBB2 (amyloid beta precursor protein binding family B member 2)
- RPS13 (ribosomal protein S13)
- CALD1 (caldesmon 1)
- RPL36 (ribosomal protein L36)
- RPL37 (ribosomal protein L37)
- RPS4X (ribosomal protein S4 X-linked)
- RPL31 (ribosomal protein L31)
- GNAS (GNAS complex locus)
- RPL9 (ribosomal protein L9)
- VEPH1 (ventricular zone expressed PH domain containing 1)
- RACK1 (receptor for activated C kinase 1)
- HSP90AA1 (heat shock protein 90 alpha family class A member 1)
- EEF1G (eukaryotic translation elongation factor 1 gamma)
- YBX1 (Y-box binding protein 1)
- ZNF292 (zinc finger protein 292)
- RPL38 (ribosomal protein L38)
- RPL35 (ribosomal protein L35)
- MYO10 (myosin X)
- P4HB (prolyl 4-hydroxylase subunit beta)
- RPL7 (ribosomal protein L7)
- MARCKS (myristoylated alanine rich protein kinase C substrate)
- VCL (vinculin)
- LDHA (lactate dehydrogenase A)
- PLEKHA5 (pleckstrin homology domain containing A5)
- RPL28 (ribosomal protein L28)
- ELL2 (elongation factor for RNA polymerase II 2)
- RPL32 (ribosomal protein L32)
- RPS16 (ribosomal protein S16)
- PITPNC1 (phosphatidylinositol transfer protein cytoplasmic 1)
- PGK1 (phosphoglycerate kinase 1)
